# CPC013 HCC515 6H-BRD-K64606589-10.0

Organism: Homo sapiens
Source: Enrichr library LINCS L1000 Chem Pert
Set type: genes differentially expressed after treatment with a drug or compound
Resource: https://clue.io/

Up-regulated or higher (58):
ALAS1, AMDHD2, AP3S2, APBB2, APIP, ARG2, ARL4C, ATP13A1, BAX, BFSP2, BTD, C11orf71, C2orf68, CA12, CA5BP1, CASQ2, CCDC59, CCKBR, CCNA1, CCNA2, CD3E, CDKN2A, CLEC16A, COPS8, CPNE6,
DHRS12, DNAH3, DYRK1A, EPS8L2, ETAA1, EXOG, FOXC2, FOXG1, GADD45A, GBE1, GYG2, HEMK1, HES1, HSPH1, IGHM, ISOC1, ITGB3, KANSL1L, KAT7, KHDRBS3, MAGEB2, MELK, MLLT11, PAGR1, PHGDH,
PRCP, PRY, RNH1, STX1A, TANK, TMEM97, VAMP3, ZNF586

Down-regulated or lower (100):
- ACSBG1 (acyl-CoA synthetase bubblegum family member 1)
- ACTR5 (actin related protein 5)
- ASPN (asporin)
- ATP6V0E1 (ATPase H+ transporting V0 subunit e1)
- ATP6V1C1 (ATPase H+ transporting V1 subunit C1)
- AUP1 (AUP1 lipid droplet regulating VLDL assembly factor)
- BMP4 (bone morphogenetic protein 4)
- C6orf62 (chromosome 6 open reading frame 62)
- CACNA1I (calcium voltage-gated channel subunit alpha1 I)
- CASP3 (caspase 3)
- CD63 (CD63 molecule)
- CISD1 (CDGSH iron sulfur domain 1)
- CLCNKB (chloride voltage-gated channel Kb)
- COX7B (cytochrome c oxidase subunit 7B)
- CPM (carboxypeptidase M)
- CRTC3 (CREB regulated transcription coactivator 3)
- CRY2 (cryptochrome circadian regulator 2)
- CRYZ (crystallin zeta)
- DDX3X (DEAD-box helicase 3 X-linked)
- DMAC2L (distal membrane arm assembly component 2 like)
- DNAH9 (dynein axonemal heavy chain 9)
- DTX3 (deltex E3 ubiquitin ligase 3)
- EPHA2 (EPH receptor A2)
- EXOSC4 (exosome component 4)
- FAM149B1 (family with sequence similarity 149 member B1)
- FGA (fibrinogen alpha chain)
- FRMPD4 (FERM and PDZ domain containing 4)
- GDI2 (GDP dissociation inhibitor 2)
- GNL2 (G protein nucleolar 2)
- H3C8 (H3 clustered histone 8)
- HFE (homeostatic iron regulator)
- HRH3 (histamine receptor H3)
- ILK (integrin linked kinase)
- IMPDH1 (inosine monophosphate dehydrogenase 1)
- INTS9 (integrator complex subunit 9)
- ITCH (itchy E3 ubiquitin protein ligase)
- ITGA2 (integrin subunit alpha 2)
- JMJD6 (jumonji domain containing 6, arginine demethylase and lysine hydroxylase)
- KCND3 (potassium voltage-gated channel subfamily D member 3)
- KCNJ5 (potassium inwardly rectifying channel subfamily J member 5)
- KNG1 (kininogen 1)
- KRT8P12 (keratin 8 pseudogene 12)
- L1CAM (L1 cell adhesion molecule)
- LRRC15 (leucine rich repeat containing 15)
- MAP2K3 (mitogen-activated protein kinase kinase 3)
- MIF (macrophage migration inhibitory factor)
- MOG (myelin oligodendrocyte glycoprotein)
- MST1R (macrophage stimulating 1 receptor)
- NAV2 (neuron navigator 2)
- NMT1 (N-myristoyltransferase 1)
- NPAS2 (neuronal PAS domain protein 2)
- NQO2 (N-ribosyldihydronicotinamide:quinone dehydrogenase 2)
- OGT (O-linked N-acetylglucosamine (GlcNAc) transferase)
- OLFML2B (olfactomedin like 2B)
- OR7C1 (olfactory receptor family 7 subfamily C member 1)
- PCM1 (pericentriolar material 1)
- PDE4DIP (phosphodiesterase 4D interacting protein)
- PHKB (phosphorylase kinase regulatory subunit beta)
- PLP1 (proteolipid protein 1)
- PLS3 (plastin 3)
- PLSCR2 (phospholipid scramblase 2)
- PLSCR4 (phospholipid scramblase 4)
- PLXDC1 (plexin domain containing 1)
- PLXNA1 (plexin A1)
- PODXL (podocalyxin like)
- POLR3F (RNA polymerase III subunit F)
- PPIE (peptidylprolyl isomerase E)
- PPP1R12B (protein phosphatase 1 regulatory subunit 12B)
- PPP1R13L (protein phosphatase 1 regulatory subunit 13 like)
- PPP1R14B (protein phosphatase 1 regulatory inhibitor subunit 14B)
- RFC2 (replication factor C subunit 2)
- RFPL2 (ret finger protein like 2)
- RFX5 (regulatory factor X5)
- RIMS2 (regulating synaptic membrane exocytosis 2)
- RNASEH2A (ribonuclease H2 subunit A)
- RPL18 (ribosomal protein L18)
- RRN3 (RNA polymerase I transcription factor RRN3)
- SH3BP5 (SH3 domain binding protein 5)
- SLC22A1 (solute carrier family 22 member 1)
- SLC29A1 (solute carrier family 29 member 1 (Augustine blood group))
- SLC30A10 (solute carrier family 30 member 10)
- SLC38A6 (solute carrier family 38 member 6)
- SLC3A2 (solute carrier family 3 member 2)
- SMNDC1 (survival motor neuron domain containing 1)
- SNAPC3 (small nuclear RNA activating complex polypeptide 3)
- SOD2 (superoxide dismutase 2)
- SPINK2 (serine peptidase inhibitor Kazal type 2)
- SPPL2B (signal peptide peptidase like 2B)
- SQLE (squalene epoxidase)
- SRC (SRC proto-oncogene, non-receptor tyrosine kinase)
- SRPK3 (SRSF protein kinase 3)
- SSTR3 (somatostatin receptor 3)
- TCF7 (transcription factor 7)
- TLE6 (TLE family member 6, subcortical maternal complex member)
- TM4SF1 (transmembrane 4 L six family member 1)
- TP53BP1 (tumor protein p53 binding protein 1)
- TRMT5 (tRNA methyltransferase 5)
- TSPAN4 (tetraspanin 4)
- XBP1 (X-box binding protein 1)
- ZNF232 (zinc finger protein 232)
